Gene set: BRD-K28143534_-666_MCF7_6.0_h_10.0_um
Species: Homo sapiens
Database: Harmonizome dataset LINCS L1000 CMAP Signatures of Differentially Expressed Genes for Small Molecules
Set type: small molecule perturbation
Association: gene-small molecule associations by differential expression of gene following small molecule perturbation
Measurement: gene expression by L1000 assay

Increased expression (47):
1060P11.3, ALDH1A1, ALDH1A2, ATP6V1D, C4BPA, CES1, CHI3L2, CLC, CLU, CRISP3, CXCL8, DHRS2, DLK1, FOSL1, FOXO3, HHEX, HP, IER3, IGFBP4, IGL, JUN, KLF6, KRT18, LTF, MCL1,
MS4A3, MSX1, NELL2, NFKBIA, ORM1, PEG3, PLAAT4, PPP1R15A, RHOB, S100P, SAT1, SCGB2A2, SERPINA1, SMYD3, SOX4, TIPARP, TNFAIP3, TXNL4B, WNT5A, XIST, ZBTB20, ZNF586

Decreased expression (39):
ACTA2 RNASE4 ADI1 ABHD2 C6orf62 CCN3 PTGER4 CXCL14 PCNA CCNG2 DCK DPYSL2 HSPA1A EIF1AY PIK3C2B TM4SF1 CDKN1B GOLT1B KCTD12 PBK OLFM4 MYH11 LYPLA1 CCNB2 SNN
CPB1 INSIG1 AGTR1 CANT1 KRT14 TAGLN AQP3 ADIRF GJA1 TIGAR NT5DC2 HPGD LGR4 TLE1
